Organism: Homo sapiens
Source: Enrichr library HDSigDB Human 2021
Set type: gene signatures collected for Huntington's disease research
Resource: https://www.hdinhd.org/

Genes (39):
- PRLR (prolactin receptor)
- NRIP3 (nuclear receptor interacting protein 3)
- NECAB1 (N-terminal EF-hand calcium binding protein 1)
- PTGER4 (prostaglandin E receptor 4)
- CHGA (chromogranin A)
- PCOLCE2 (procollagen C-endopeptidase enhancer 2)
- OLFML2B (olfactomedin like 2B)
- ITGA4 (integrin subunit alpha 4)
- RGS14 (regulator of G protein signaling 14)
- TYRP1 (tyrosinase related protein 1)
- MTHFD2 (methylenetetrahydrofolate dehydrogenase (NADP+ dependent) 2, methenyltetrahydrofolate cyclohydrolase)
- PHACTR2 (phosphatase and actin regulator 2)
- KCNS1 (potassium voltage-gated channel modifier subfamily S member 1)
- LANCL3 (LanC like family member 3)
- GINS2 (GINS complex subunit 2)
- COL25A1 (collagen type XXV alpha 1 chain)
- TRHDE (thyrotropin releasing hormone degrading enzyme)
- SOSTDC1 (sclerostin domain containing 1)
- PLA2G3 (phospholipase A2 group III)
- TGFB2 (transforming growth factor beta 2)
- SUSD5 (sushi domain containing 5)
- LAYN (layilin)
- MORC1 (MORC family CW-type zinc finger 1)
- CWF19L2 (CWF19 like cell cycle control factor 2)
- IKZF3 (IKAROS family zinc finger 3)
- SERPINF1 (serpin family F member 1)
- FST (follistatin)
- ANKRD29 (ankyrin repeat domain 29)
- OVOL2 (ovo like zinc finger 2)
- EXD1 (exonuclease 3'-5' domain containing 1)
- CPNE4 (copine 4)
- WNT2 (Wnt family member 2)
- HHIP (hedgehog interacting protein)
- MCHR1 (melanin concentrating hormone receptor 1)
- SCGN (secretagogin, EF-hand calcium binding protein)
- FZD7 (frizzled class receptor 7)
- CADPS2 (calcium dependent secretion activator 2)
- CAPSL (calcyphosine like)
- SNTG2 (syntrophin gamma 2)

Set: Markers Of CA2 Field In Hippocampal Formation PMID22996553
Study: PMID:22996553
